Gene list: CPS1
Species: Homo sapiens
Database: Harmonizome dataset LINCS L1000 CMAP CRISPR Knockout Consensus Signatures
Description: carbamoyl-phosphate synthase 1, mitochondrial. The mitochondrial enzyme encoded by this gene catalyzes synthesis of carbamoyl phosphate from ammonia and bicarbonate. This reaction is the first committed step of the urea cycle, which is important in the removal of excess urea from cells. The encoded protein may also represent a core mitochondrial nucleoid protein. Three transcript variants encoding different isoforms have been found for this gene. The shortest isoform may not be localized to the mitochondrion. Mutations in this gene have been associated with carbamoyl phosphate synthetase deficiency, susceptibility to persistent pulmonary hypertension, and susceptibility to venoocclusive disease after bone marrow transplantation.[provided by RefSeq, May 2010] (NCBI Entrez Gene Database, 1373)
Link: https://ncbi.nlm.nih.gov/gene/1373
Set type: gene perturbation
Association: gene-gene associations by differential expression of gene A following perturbation of gene B
Measurement: gene expression by L1000 assay

Increased expression (249):
SIRT3, ARPP19, JCHAIN, HILPDA, FBLN1, CHKB, ADD3, PCNA, CDCA4, AKR1C3, IGFBP6, COMP, CFH, POLR2D, TMT1A, CARMIL1, COL6A1, PENK, DCK, SERPINE2, MMD, PRKAR2B, JAM3, LPAR1, NAT1,
HOXB2, CLDND1, SKIC8, LGALS3BP, MPC2, PGD, MAT2B, CETN2, XPO7, ASH2L, UCHL1, ANO3, PSMD10, IFITM1, APOBEC3G, EFEMP1, EAF2, SERPINB9, HOXB7, CDKN2C, SELENOP, SNAP25, WFDC2, SLC26A2, LIMA1,
VCAM1, SLC16A1, ADH5, FRZB, GATM, ENPP4, TUBB2A, GSTP1, MFAP4, NQO2, TCTN3, IDH3A, BPGM, SCRG1, MATN2, FKBP1B, HAPLN1, BIRC3, BSG, DIXDC1, PLPBP, PJA1, TNFAIP8, PSMB9, SLPI,
SAR1B, NHERF1, PIR, ECI2, PTGIS, CRIP1, ID1, COL6A2, RPA3, RCAN2, COG2, COL14A1, RPS5, TAC1, ITGAE, RARRES2, LAMB1, HTRA1, LOX, CXCL10, HLA-F, VAMP5, ANK2, CA12, CAV1,
COCH, AUH, FGFR3, ISG20, RXYLT1, ALDH18A1, TUBB2B, PRPSAP1, CAVIN3, PRPH, PTPRZ1, PTCH1, STOM, PPP2R3C, YWHAQ, C1R, NSDHL, OAZ1, UAP1, MEIS2, KDELR3, KRCC1, TCEA1, GPC4, SLC35A5,
ID3, C1S, SPARC, CD320, DCUN1D4, AKR1C2, RNF14, ITGBL1, ANKS1B, PEX2, COL3A1, LUM, EGLN3, SYBU, SPAG4, DDHD2, TMPO, FEZ1, MCM6, GPC3, HLA-DPA1, TDP1, FAR2, PWP1, RBPMS,
DAPK1, STON1, SAP30, MZB1, AKR1B10, RAB9A, GCH1, ADIRF, PSMB8, COMMD10, TDP2, COPZ2, EIF4E, ENPP2, RMI1, PDGFRL, PRDX3, DMAC2L, CNIH4, PTGES, ELF3, TMEM230, TRIM22, PSMA6, ZFHX4,
NID1, COA3, TIMP3, S100B, H2AZ2, NEFH, ANO10, SLC25A6, ME2, NCK1, ZBTB18, LSM1, TFDP2, MAL, MDFIC, CCNG2, BDKRB1, SRP72, SERPINB1, VCAN, CDO1, DEPP1, NELL2, GJA1, HOXB6,
IL2RG, STK17A, FGFR1, NUDT2, SYNE3, LRRC17, CEACAM7, STK39, MEP1A, HUWE1, SCNN1A, RGS1, ACKR3, MRPL22, PCCB, BICC1, H1-10, JADE3, FCGBP, AUTS2, MRPL39, ORC1, DCLK1, GNAL, LRRC15,
PSME1, MALL, MEN1, RAB4A, MYO5C, PDZD2, CA2, BLTP3B, NDFIP1, AIM2, PRPF4, CXCL14, TMEM176B, TNS3, CILP, TMEM165, NUP37, ACP6, DNAJC15, CTSK, GPI, KIFAP3, GNPTAB, ECM2

Decreased expression (249):
WT1, TACSTD2, MAP7, TSPYL5, S100A8, NFATC3, SIK1, KRT7, TIMM22, SCGB2A2, LSM5, MEF2C, ENO3, IER5, ADGRF5, TDO2, INPP4B, IL6R, YBX3, PRR7, PARP8, LAT2, NEAT1, TNNI2, ZMYM2,
PDLIM3, MT1E, DES, AREG, DHRS2, CRABP1, CXCL8, SLCO1B3, ARHGAP29, ACTA1, ALCAM, CEBPB, TNNC1, EFNB2, CKM, PROM1, HSPA1A, PCDH9, COPS7A, CHRNA1, RND3, BCHE, TNNT1, BRD2, KLHL41,
IGFBP4, ENPEP, TFF1, AQP3, IRS1, DIO1, TMEM158, MYL2, PODXL, KRT23, PEG3, COQ8A, GNG11, TRIB2, MYL1, ATP2B1, TNNC2, TTN, PRAME, MT1X, OXTR, JUP, ACSL1, OBSL1, CRABP2,
SERPINB5, CXCL5, QPCT, TBX3, PDLIM5, IRS2, SCAF4, TFF3, MT1G, MT1H, MYBPC2, MT1F, SMPX, GNAS, TRIM44, NOTCH2NLA, APBA2, PLA2G7, MYH3, NFAT5, ZBTB10, WASL, GALNT3, NBPF10, EFHD2,
ZNF512B, MB, TFAP2C, MMP3, TNNT3, INPPL1, TRPS1, TPBG, ZWINT, SAMD4A, NUPR1, SLN, CSRP3, SLC7A5, S100A9, ZBTB38, SLC25A13, AGTR1, CD1E, UCP2, ADGRG6, SLC38A1, SLC3A2, BASP1, SLC39A8,
GPNMB, HMGCS1, CXADR, FKBP10, FCN3, GREB1, NEU1, ADAM10, RRAGD, TUFT1, NELL1, LMNA, CCNA2, KLK5, CLPX, HOPX, C11orf21, TGFBI, MAGEA3, SLC47A1, IGFBP1, SCGB1D2, MMP7, ATP5F1E, MBL2,
AKAP13, GADD45A, SLC22A1, APOD, CYP2A6, SYNE1, CCL18, RAB14, EIF4G3, RASGRP3, MED13L, LOC105375355, HPCAL1, NCOA3, LRP5, IFRD1, JMJD1C, IL1RN, FJX1, LGALS1, LY6E, ATP2A1, GOLGA8A, CPS1, ZNF331,
FLNC, RUFY2, RPS6KB1, CEBPA, PLXNA1, WDR37, SGK1, SNCA, DLK1, PPP1R14B, CHFR, RNASE1, AGRN, FBP1, USP47, CXCL1, TAF15, ISG15, FOSB, PIK3R1, KRT81, KRT8, SMURF2, MYOT, DDX21,
S100A14, MYH2, EHD3, RBL2, CYP4B1, MYOZ2, ACP5, RANBP6, GSK3B, GATAD2A, KLF6, MYL11, PON3, MITF, IL7R, AMIGO2, NAA15, GDF15, IFI6, ANGPTL3, CLGN, LOC283683, CACNA1D, PLXNB2, ELF4,
UGT2B4, CDH2, LEF1, KCNN2, HOMER1, HSPB8, GIMAP6, ENC1, MLPH, CBX6, RNF19A, TNNI1, DGKZ, ACTN4, DDAH1, RHOBTB1, STX3, ADGRA3, M6PR, SLCO1B1, MARCO, ATP8B1, DKFZP586I1420, SIKE1
